AD-37-UF49_0.01uM
Homo sapiens, Harmonizome dataset NIBR DRUG-seq U2OS MoA Box Gene Expression Profiles

Dose=0.01uM, (S)-N1-(4-Methyl-5-(2-(1-methylcyclopropyl)pyridin-4-yl)thiazol-2-yl)pyrrolidine-1,2-dicarboxamide, Phosphatidylinositol 3-Kinase alpha (PI3Kalpha) Inhibitors targeting PIK3CA (Novartis, 59293686)

Link: https://pubchem.ncbi.nlm.nih.gov/compound/59293686
Set type: drug perturbation
Association: gene-drug perturbation associations by differential expression of gene following drug perturbation
Measurement: gene expression by RNA-seq

Increased expression (2):
LDHB, RPS23
